Organism: Homo sapiens
Source: Harmonizome dataset Carcinogenome Chemical Perturbation Carcinogenicity Signatures
Set type: small molecule perturbation
Association: gene-small molecule perturbation associations by differential expression of gene following small molecule perturbation
Measurement: gene expression by L1000 assay

Increased expression (12):
ABHD6 PHKA1 TXNL4B CSK MPZL1 EAPP ATOX1 TUBA1C WIPF2 DYNLL1 TUBA1B METRN

Decreased expression (10):
SNX7, HEATR1, MAFF, TOR1A, PLIN2, BPI, ALOX5AP, CXXC1, ZNF239, SERPINB10

Gene set: CRCGN015_HEPG2_48H:K20
kynurenic-acid 34.54 um perturbation at 48 h in HEPG2 (Carcinogenome)
